Gene list: LJP008 MCF7 24H-belinostat-0.37
Species: Homo sapiens
Database: Enrichr library LINCS L1000 Chem Pert
Set type: genes differentially expressed after treatment with a drug or compound
Resource: https://clue.io/

Up-regulated or higher (106):
- ABHD4 (abhydrolase domain containing 4, N-acyl phospholipase B)
- ACTB (actin beta)
- ADAMTS1 (ADAM metallopeptidase with thrombospondin type 1 motif 1)
- ADIRF (adipogenesis regulatory factor)
- AGR2 (anterior gradient 2, protein disulphide isomerase family member)
- AKR1B10 (aldo-keto reductase family 1 member B10)
- AKR1C1 (aldo-keto reductase family 1 member C1)
- AKR1C2 (aldo-keto reductase family 1 member C2)
- AKR1C3 (aldo-keto reductase family 1 member C3)
- ALDOC (aldolase, fructose-bisphosphate C)
- APOD (apolipoprotein D)
- AQP3 (aquaporin 3 (Gill blood group))
- ATP2B4 (ATPase plasma membrane Ca2+ transporting 4)
- BNIP3L (BCL2 interacting protein 3 like)
- BTG1 (BTG anti-proliferation factor 1)
- CCT2 (chaperonin containing TCP1 subunit 2)
- CD40 (CD40 molecule)
- CD55 (CD55 molecule (Cromer blood group))
- CEACAM6 (CEA cell adhesion molecule 6)
- CFD (complement factor D)
- CITED2 (Cbp/p300 interacting transactivator with ED-rich tail 2)
- CLU (clusterin)
- CP (ceruloplasmin)
- CRISP3 (cysteine rich secretory protein 3)
- CSTA (cystatin A)
- CTSC (cathepsin C)
- DDIT4 (DNA damage inducible transcript 4)
- DHRS7 (dehydrogenase/reductase 7)
- DMBT1 (deleted in malignant brain tumors 1)
- DNAJC12 (DnaJ heat shock protein family (Hsp40) member C12)
- ENO1 (enolase 1)
- EXOSC4 (exosome component 4)
- F13A1 (coagulation factor XIII A chain)
- FCGBP (Fc gamma binding protein)
- FLNA (filamin A)
- FN1 (fibronectin 1)
- FOXO4 (forkhead box O4)
- FUT8 (fucosyltransferase 8)
- G6PD (glucose-6-phosphate dehydrogenase)
- GBP2 (guanylate binding protein 2)
- GLRX (glutaredoxin)
- GLUL (glutamate-ammonia ligase)
- GRN (granulin precursor)
- GSN (gelsolin)
- GSTA1 (glutathione S-transferase alpha 1)
- GULP1 (GULP PTB domain containing engulfment adaptor 1)
- HMOX1 (heme oxygenase 1)
- HSPB8 (heat shock protein family B (small) member 8)
- IFI27 (interferon alpha inducible protein 27)
- IGHM (immunoglobulin heavy constant mu)
- IRS1 (insulin receptor substrate 1)
- KRT19 (keratin 19)
- LAPTM5 (lysosomal protein transmembrane 5)
- LPCAT1 (lysophosphatidylcholine acyltransferase 1)
- MAN1A1 (mannosidase alpha class 1A member 1)
- MAN2B1 (mannosidase alpha class 2B member 1)
- MAPKAPK2 (MAPK activated protein kinase 2)
- MBNL2 (muscleblind like splicing regulator 2)
- MTUS1 (microtubule associated scaffold protein 1)
- MVP (major vault protein)
- NDRG1 (N-myc downstream regulated 1)
- NHERF1 (NHERF family PDZ scaffold protein 1)
- NKG7 (natural killer cell granule protein 7)
- NPY1R (neuropeptide Y receptor Y1)
- NR2F2 (nuclear receptor subfamily 2 group F member 2)
- OSR2 (odd-skipped related transciption factor 2)
- PDCD4 (programmed cell death 4)
- PEG10 (paternally expressed 10)
- PEX11A (peroxisomal biogenesis factor 11 alpha)
- PFKFB3 (6-phosphofructo-2-kinase/fructose-2,6-biphosphatase 3)
- PIK3R1 (phosphoinositide-3-kinase regulatory subunit 1)
- PKM (pyruvate kinase M1/2)
- PLA2G2A (phospholipase A2 group IIA)
- PLIN2 (perilipin 2)
- PODXL (podocalyxin like)
- PRSS8 (serine protease 8)
- RABAC1 (Rab acceptor 1)
- RAC2 (Rac family small GTPase 2)
- RNF11 (ring finger protein 11)
- RRAS (RAS related)
- RTN2 (reticulon 2)
- S100A11 (S100 calcium binding protein A11)
- S100A14 (S100 calcium binding protein A14)
- SELENBP1 (selenium binding protein 1)
- SELENOP (selenoprotein P)
- SERPING1 (serpin family G member 1)
- SKAP2 (src kinase associated phosphoprotein 2)
- SLC1A1 (solute carrier family 1 member 1)
- SLC24A3 (solute carrier family 24 member 3)
- SNAI2 (snail family transcriptional repressor 2)
- STAR (steroidogenic acute regulatory protein)
- STC1 (stanniocalcin 1)
- SYNE1 (spectrin repeat containing nuclear envelope protein 1)
- TACSTD2 (tumor associated calcium signal transducer 2)
- TCN1 (transcobalamin 1)
- TFF1 (trefoil factor 1)
- TFPI2 (tissue factor pathway inhibitor 2)
- TNFSF10 (TNF superfamily member 10)
- TNNT1 (troponin T1, slow skeletal type)
- TPD52L1 (TPD52 like 1)
- TSPAN13 (tetraspanin 13)
- UCP2 (uncoupling protein 2)
- VAMP8 (vesicle associated membrane protein 8)
- VDAC1 (voltage dependent anion channel 1)
- VNN1 (vanin 1)
- WDTC1 (WD and tetratricopeptide repeats 1)

Down-regulated or lower (48):
ADI1, ANP32B, APOBEC3B, ATF5, CCNA2, CDK1, CEP55, CIT, CKS2, COL1A1, COL5A2, CXCL8, DDX3Y, DNAJC9, DUT, FABP5, FOXM1, GALNT12, GINS2, GTPBP8, HMMR, ID1, ING3, KEAP1, KIF14,
KIF15, KRT14, KRT16, KRT17, LSM7, MRPS16, NPR3, PBX3, PCBD1, POLE2, POSTN, PTPRN2, QDPR, RFK, S100A2, SLC16A1, SLC7A1, SMC2, TIMELESS, TLCD3A, TTK, TUBB6, UBE2C
